Set: Huntington's disease DOID-12858 mouse GSE26001 sample 719
Species: Mus musculus
Database: Enrichr library Disease Perturbations from GEO
Study: GSE26001
Set type: genes differentially expressed in disease samples or models against controls
Resource: http://www.ncbi.nlm.nih.gov/geo/

Up-regulated or higher (281):
2310030G06Rik, 2610027H17Rik, 4930445K14Rik, 9930012K11Rik, AA386476, AA408650, Abca1, Abcc4, Abhd4, Ackr3, Ahnak2, Aldh5a1, Ap1g2, Ap5m1, Apaf1, Apoe, Arap2, Armh4, Arrdc2, Atp11a, AU015836, AW493563, B2m, B3gnt5, Basp1,
Bcl2l11, Bhlhe40, Bin3, Bmp4, Bnip3, Bora, Btg1, Capn2, Casp8, Cat, Ccdc18, Ccng2, Cd24a, Cdc50b, Cdca2, Cdkn3, Celsr1, Chaserr, Chchd5, Ckap4, Clmb, Cln5, Clybl, Cog3, Col13a1,
Commd3, Comtd1, Coro1b, Cox6b2, Cpe, Cst3, Cyba, D7Ertd143e, Dcaf12l1, Dcp1a, Dcxr, Ddah2, Ddb2, Ddit4, Def6, Dgkh, Dock1, Drosha, Dusp4, Efs, Egln1, Egln3, Elf1, Elovl1, Eppk1,
Erdr1x, Esam, Eva1a, Extl3, Fabp3, Fam110a, Fam169a, Fbxl3, Fbxo2, Fgf15, Flnb, Fos, Frat2, Fstl1, Fzd7, G2e3, Galnt12, Galnt7, Gclc, Gjb4, Glud1, Gm17066, GM19558, Gmps, Golph3,
Gpalpp1, Gpc1, Gprc5b, Grb10, Grhl3, Hacl1, Hck, Hebp1, Hes1, Hes6, Hipk2, Hipk3, Hk2, Hmga2, Hpcal1, Hsd3b7, Hunk, Id2, Id4, Idh1, Igip, Igsf21, Insig1, Irak3, Irf6,
Itgav, Itgb5, Jdp2, Junb, Kbtbd11, Kbtbd7, Elk3, Kcnk6, Kctd6, Kctd9, Kdelr3, Khnyn, Klhl26, Klhl42, Krt17, Lefty1, Lefty2, Lpar6, Lpin1, Lrrn4, Lxn, Ly75, Lzts3, Mab21l3, Mapk8,
Mbnl2, Mettl17, Mfsd12, Miip, Mir17hg, Mme, Mmp14, Mmrn2, Mgat2, Mphosph8, Mpzl2, Mras, Mtmr12, Mtus1, Myef2, Ndrg2, Ndst2, Neat1, Ngly1, Nid2, Nkx6-3, Nudt18, Nudt21, Nynrin, Orai3,
P4ha1, Panct2, Parvb, Patl2, Pdcd6ip, Pdgfa, Pdk4, Pdlim2, Perp, Piezo1, Pip4p1, Plcd3, Plce1, Plekhh1, Pltp, Pnp, Pnp2, Pou4f2, Prdm14, Pros1, Prss8, Ptpmt1, Ptpn3, Pxk, Pygb,
Rab23, Rab26os, Rab2b, Renbp, Rhoq, Ripk3, Rnase4, Rnaseh2b, Rnd3, Rnf169, Rpp14, Rsbn1, Rtkn, Rtkn2, Sack1d, Sat1, Scand1, Scarb2, Scd1, Sec14l1, Selenon, Sema5b, Serpinb6c, Sfrp1, Sh3d19,
Slc12a4, Slc2a1, Slc33a1, Slc35c1, Sos2, Sox21, Spred1, Spryd7, Src, Srxn1, St14, Stk24, Sugt1, Sulf2, Tamalin, Tasor, Tbc1d17, Tbc1d8, Tcf15, Tcf7l1, Tfrc, Tgm1, Tgm2, Tgoln1, Tgoln2,
Tiparp, Tjp3, Tm7sf2, Tmem14a, Tmem51, Top2b, Tpp1, Trh, Trp53i11, Trp53inp1, Trpm7, Tspan14, Tspyl1, Uap1l1, Ube2e1, Uckl1, Usf3, Vamp8, Vcl, Vegfb, Wdr35, Wfdc2, Zbtb38, Zfp30, Zfp362,
Zfp395, Zfp654, Zfp704, Zfp869, Zmat4, Zswim3

Down-regulated or lower (319):
Thy1, Skor1, Eprn, Lat, Fthl17-ps1, Usp17la, Slc29a2, Inpp5d, Gm21283, Ak7, Xlr5a, Slc39a11, Rigi, Nmnat2, Stk26, Vim, Dnmt3b, Map10, Anpep, Slc47a1, Selenow, Pim2, Uba1y, Adgrd1, Pdxk,
Calb2, Bag3, Aard, Stk31, Stmn2, Plin2, Zmiz2, Gtsf1, Meioc, Gnat2, Zfp988, Mest, Gap43, Slc18b1, T, Slc7a1, Gsta3, Stk40, Mylpf, Tubb3, Klk1, F3, 1110002L01Rik, Shank3, Dazl,
Mov10l1, Pecam1, Styxl2, Mtcl3, Fscn1, Nlrp4f, Xlr4c, Sh3gl3, Arrb1, Eif1ad8, Asns, Ca4, Mical1, Fcgr2b, Pde1b, Pdcl2, Psma8, Igfbp3, Snap47, Setx, Phlda1, Zscan4a, Selenop, Gm15085, Lrp2,
Glrx, Rhox5, Stag3, Thbs1, Tnrc6c, Glipr2, Septin1, Pla2g1b, Ccdc136, Nefl, Morn2, Tmem40, Pou3f1, Fbxo17, Krt8, Pelo, Sohlh2, Rarg, Plac8, Gbp2, Brme1, Ttpa, Zfp600, Anxa1, Slc37a1,
Spink1, 2210409E12Rik, Mrpl55, Wnk3, Cdkn1c, Lhpp, Glod5, Mtfmt, 9330199F22Rik, Actr3b, Hormad1, Slc39a8, Tefm, Chac1, Trim63, Gpsm3, Trim46, Elovl4, 1700019A02Rik, Itpka, Srgn, Atp1a3, Sfmbt2, Ddx3y, Magohb,
Mageb16, Pnma5, Rec114, SIGLEC5, Plekhg1, Axin2, Smarca1, Myb, Ccdc112, Myadm, 1700097N02Rik, Khdc3, Cenpw, Myc, Vamp7, Brip1, Vwa5a, Pla2g10, Itga3, Slc30a2, Mns1, Serpinb9b, Tsacc, Zfp946, Thbs3,
Igfbp4, Mcf2, Smim8, Cubn, Epha4, Msrb2, Fhod3, Pus1, Serpinh1, Krt19, 1700001L05Rik, Klf7, 4930526L06Rik, Gosr2, Dnmt3l, Hsd17b14, Uprt, Arvcf, Accsl, Peg10, Mthfd2, Myo1f, Ggt1, Rfng, Xlr3b,
Tuba3b, Tdrkh, Prom1, Hspb6, Cenpm, Actn3, St8sia1, Reep6, Tspan7, Ccdc40, Plk3, H2bc4, Gemin5, Slc25a31, Ccnd2, Nxt2, Fst, Platr10, Eno3, Gtsf1l, Arl4c, Cyb5r1, Gng3, Ssr2, Syce1,
Sult6b1, Trf, Spn, Oas1a, 2210411A11Rik, Plcg2, Zfp229, Zfta, Zic5, Nupr1, Rlbp1, Parp12, Alyreffm10, Lgals9, Rhox13, Tgfbi, Rpl39l, Fndc3c1, Tex19.1, Calml4, Zfp991, Pramel12, Zbtb32, Bcat2, Gca,
Sparc, Lrriq4, Tcfl5, Smc1b, Unc5b, Mcts2, Clgn, Coa3, Fkbp6, Fggy, Klhl13, Morc1, Bacc1, Efhc2, A130012E19Rik, Rimklb, Ubxn2a, Kyat3, Alox5ap, 4930447C04Rik, AF067061, Exd1, Pramel3d, Tekt1, GM20269,
Hal, Uchl1, Aurkc, Mei4, Mmp11, Pwwp3b, A130064L14RIK, Ampd3, Anxa3, Tmem231, Calcoco2, Acadvl, Smoc1, D1Pas1, Aass, Etv4, Stk10, Tex14, Krt18, Amotl2, Bmerb1, Ifi35, Tmem45a, Fam229b, Tex11,
Aire, Tcea3, Pcsk1n, LOC102633824, CLCA4, Slc1a4, Fmr1nb, Lyplal1, Slc4a5, Tdrd12, Cyct, Cyp2s1, Mael, Rasip1, Crmp1, Nudt19, Iqcg, Rnf17, Aff1, Nnat, Lrrc2, Myh3, Rad51c, Rex2, Sh3bgrl,
H19, Spop, Abcb1a, Pramel13, Scml2, M1ap, Srl, Cpn1, Rasgrp2, Gpat2, Acad11, Pipox, Rnf128, Ldhc, Eddm13, Dnmt3a, Arrdc4, Irag2, Tuba3a
